# LJP007 HT29 24H-OTSSP167-0.37

Organism: Homo sapiens
Source: Enrichr library LINCS L1000 Chem Pert
Set type: genes differentially expressed after treatment with a drug or compound
Resource: https://clue.io/

Up-regulated or higher (98):
- ACBD3 (acyl-CoA binding domain containing 3)
- ADM (adrenomedullin)
- APOBEC3B (apolipoprotein B mRNA editing enzyme catalytic subunit 3B)
- ARG2 (arginase 2)
- ATP6V1D (ATPase H+ transporting V1 subunit D)
- BAG3 (BAG cochaperone 3)
- BAZ1A (bromodomain adjacent to zinc finger domain 1A)
- BCL6 (BCL6 transcription repressor)
- BIRC3 (baculoviral IAP repeat containing 3)
- BRD2 (bromodomain containing 2)
- BTG1 (BTG anti-proliferation factor 1)
- CCN3 (cellular communication network factor 3)
- CD9 (CD9 molecule)
- CDC25A (cell division cycle 25A)
- CHORDC1 (cysteine and histidine rich domain containing 1)
- CITED2 (Cbp/p300 interacting transactivator with ED-rich tail 2)
- COQ10B (coenzyme Q10B)
- CPM (carboxypeptidase M)
- CRIP1 (cysteine rich protein 1)
- CYP4B1 (cytochrome P450 family 4 subfamily B member 1)
- DDIT3 (DNA damage inducible transcript 3)
- DNAJB1 (DnaJ heat shock protein family (Hsp40) member B1)
- DST (dystonin)
- EIF5 (eukaryotic translation initiation factor 5)
- FGFR2 (fibroblast growth factor receptor 2)
- FN1 (fibronectin 1)
- GADD45B (growth arrest and DNA damage inducible beta)
- GLA (galactosidase alpha)
- GPRC5A (G protein-coupled receptor class C group 5 member A)
- GRN (granulin precursor)
- H2BC4 (H2B clustered histone 4)
- H3C10 (H3 clustered histone 10)
- HECA (HECA ribonucleoprotein granule regulator)
- HEXIM1 (HEXIM P-TEFb complex subunit 1)
- HPSE (heparanase)
- HSPA1A (heat shock protein family A (Hsp70) member 1A)
- HSPH1 (heat shock protein family H (Hsp110) member 1)
- IDS (iduronate 2-sulfatase)
- IER5 (immediate early response 5)
- IFI6 (interferon alpha inducible protein 6)
- IGF1R (insulin like growth factor 1 receptor)
- IGL (immunoglobulin lambda locus)
- IRF7 (interferon regulatory factor 7)
- ISG15 (ISG15 ubiquitin like modifier)
- ISG20 (interferon stimulated exonuclease gene 20)
- JMJD6 (jumonji domain containing 6, arginine demethylase and lysine hydroxylase)
- KCNK1 (potassium two pore domain channel subfamily K member 1)
- KLHL24 (kelch like family member 24)
- KRT14 (keratin 14)
- KRT5 (keratin 5)
- KYNU (kynureninase)
- LAMA3 (laminin subunit alpha 3)
- MAFB (MAF bZIP transcription factor B)
- MALT1 (MALT1 paracaspase)
- MICB (MHC class I polypeptide-related sequence B)
- MIR22HG (MIR22 host gene)
- MOK (MOK protein kinase)
- MSX1 (msh homeobox 1)
- MT1E (metallothionein 1E)
- MT1F (metallothionein 1F)
- MT1G (metallothionein 1G)
- MT1H (metallothionein 1H)
- MT1HL1 (metallothionein 1H like 1)
- MT1X (metallothionein 1X)
- MT2A (metallothionein 2A)
- MXI1 (MAX interactor 1, dimerization protein)
- NTRK2 (neurotrophic receptor tyrosine kinase 2)
- NUP58 (nucleoporin 58)
- OSER1 (oxidative stress responsive serine rich 1)
- PDGFA (platelet derived growth factor subunit A)
- PHF20 (PHD finger protein 20)
- PI3 (peptidase inhibitor 3)
- PPP3R1 (protein phosphatase 3 regulatory subunit B, alpha)
- PRAME (PRAME nuclear receptor transcriptional regulator)
- PSPH (phosphoserine phosphatase)
- RAB38 (RAB38, member RAS oncogene family)
- RAE1 (ribonucleic acid export 1)
- RB1CC1 (RB1 inducible coiled-coil 1)
- RIOK3 (RIO kinase 3)
- RUNX3 (RUNX family transcription factor 3)
- SAT1 (spermidine/spermine N1-acetyltransferase 1)
- SCAND1 (SCAN domain containing 1)
- SFN (stratifin)
- SHC1 (SHC adaptor protein 1)
- SLC2A3 (solute carrier family 2 member 3)
- SLC30A1 (solute carrier family 30 member 1)
- SMAD3 (SMAD family member 3)
- SNX11 (sorting nexin 11)
- STC2 (stanniocalcin 2)
- STK17A (serine/threonine kinase 17a)
- TBX3 (T-box transcription factor 3)
- TNFSF10 (TNF superfamily member 10)
- TOP1 (DNA topoisomerase I)
- TPBG (trophoblast glycoprotein)
- TPX2 (TPX2 microtubule nucleation factor)
- TTF1 (transcription termination factor 1)
- TUBB2A (tubulin beta 2A class IIa)
- TUFT1 (tuftelin 1)

Down-regulated or lower (79):
ACSL5, ADH1B, AKR7A2, ALDH7A1, ANGPT1, ATP5F1D, BHLHE41, CAD, CCNG1, CD302, CD44, CNN3, CRISP3, DAPK1, DGLUCY, DLC1, DMTF1, DNPH1, ELF3, ESD, FABP5, FABP7, FAR2, FBN1, FDFT1,
GATM, GRB14, GRHPR, GSE1, HADH, HMGCS2, IFRD2, IMPDH2, ITGB5, KANK1, KRT19, LGR5, MRPL19, MYC, NDUFS7, NIPSNAP1, NT5DC2, NUP210, PDE4B, PDLIM3, PEG10, PGM1, PLAT, PNMA2, PPA2,
PRDX2, PRKACB, PSIP1, PXMP2, RARRES2, RASA1, RGS1, RHOBTB3, S100P, SCD, SEL1L3, SERPINE2, SFRP4, SIGMAR1, SKIC8, SLC5A6, SMARCC1, SPG11, SUCLG2, TAGLN2, TARBP1, TFPI2, TIMM9, TMED10, TNIK,
TPM1, TSPAN8, UNC13B, VWA8
